# CPC012 PC3 24H-vu0410183-2-10.0

Organism: Homo sapiens
Source: Enrichr library LINCS L1000 Chem Pert
Set type: genes differentially expressed after treatment with a drug or compound
Resource: https://clue.io/

Up-regulated or higher (207):
AURKB, ABI2, CASP6, ANXA4, APOOL, ACSF2, LONP2, ANKMY1, ADAM11, KIF15, CBLL1, SUB1, HNRNPAB, BAP1, ABI3BP, ANP32A, NOSIP, ASMTL, CREB3L1, EZH1, UBQLN2, CEP72, ARHGAP19, KIF5C, CCDC59,
DARS1, LRRC14, ADCY2, CEP76, HTR5A, TDRD3, RAP1GAP, ACTG1, ARHGAP22, MPIG6B, FBXL12, OAT, CAV2, PDLIM4, IRX4, ABCF2, GSTA3, DCAF10, NOX4, ISYNA1, LEPR, ARHGEF3, PNMA2, DNAH6, EPHX2,
CYP2R1, HIGD1B, HAVCR1, COL16A1, ASCL1, PKP3, ALDH1L1, C11orf71, CDKN2D, KCNJ12, CCKBR, CPD, PPP1CC, PROM1, COCH, CALU, TBXA2R, DNAH3, IGF1R, NFATC3, CDC14A, IFNW1, HSD17B11, SPAG7, NEUROG3,
GRK6, CAV1, CLN5, ITSN1, PRCP, ABHD2, KCNN1, OGFRL1, POU3F2, ASCL3, KIF2C, CCR9, FOSL2, CDC25B, BCL2L14, ATXN2L, ETV2, AKT1, AP1S1, CFH, CACNG4, MIS18A, ABCA4, DKK3, TLCD3A,
NR4A1, CTRB2, AASS, UNC93B1, GTF2F1, MSX1, EPOR, ITCH, IVNS1ABP, HEMK1, DCAF11, AK2, CACNA1D, ERLIN1, BIRC2, TRAPPC3, CNKSR1, SNCA, GRN, FOXC2, HMX1, PAX4, FOXRED2, ITGB3BP, ATP11A,
TANK, HEY1, AIRIM, APEH, INTS3, F3, ERG, SPACA9, NPHP4, GTF2H3, ADH5, DTNA, FRYL, DCTD, KLF3-AS1, DST, TRIM13, PSMB8, PATJ, ATP5F1D, DAPK1, TCP11L1, CACNG5, ATG9A, PTK2B,
PUDP, CASQ1, FLJ42627, NKAPD1, LOX, HIGD2A, OPRPN, PPIL2, PLCE1, APMAP, NFKBIA, EDEM3, CLEC4A, NOX5, APOE, IGKC, CDHR1, CAPN10, PLS1, GNG13, GOLGA1, CD300A, ASIC2, CCDC106, DPM2,
PPFIBP1, TMEM97, STX1A, AAK1, WASHC3, ARID1A, CYP2W1, CERS4, VWA7, WSB1, DTX2, GYPA, JPT2, DNAI7, CD163, MTERF4, ESD, GNAT1, RAD51C, MPC2, GRIK1, MVB12B, EI24, HLF, HCG4B,
GRM5, LDHA, CALM3, RAD50, CCL25, CCDC144A, CYP4F11

Down-regulated or lower (133):
- CFLAR (CASP8 and FADD like apoptosis regulator)
- CLIC4 (CLIC family member 4)
- CAPN2 (calpain 2)
- CD86 (CD86 molecule)
- ADAM5 (ADAM metallopeptidase domain 5 (pseudogene))
- ASB1 (ankyrin repeat and SOCS box containing 1)
- CDC7 (cell division cycle 7)
- GIPC1 (GIPC PDZ domain containing family member 1)
- C2CD2 (C2 calcium dependent domain containing 2)
- NCK2 (NCK adaptor protein 2)
- ARF1 (ARF GTPase 1)
- PAICS (phosphoribosylaminoimidazole carboxylase and phosphoribosylaminoimidazolesuccinocarboxamide synthase)
- BTG2 (BTG anti-proliferation factor 2)
- GAD1 (glutamate decarboxylase 1)
- GTF2H5 (general transcription factor IIH subunit 5)
- CANT1 (calcium activated nucleotidase 1)
- AMH (anti-Mullerian hormone)
- CRK (CRK proto-oncogene, adaptor protein)
- RAB4A (RAB4A, member RAS oncogene family)
- NRAS (NRAS proto-oncogene, GTPase)
- KNOP1 (lysine rich nucleolar protein 1)
- CTAG2 (cancer/testis antigen 2)
- GFI1B (growth factor independent 1B transcriptional repressor)
- KYAT3 (kynurenine aminotransferase 3)
- F2R (coagulation factor II thrombin receptor)
- C22orf31 (chromosome 22 open reading frame 31)
- UBE3C (ubiquitin protein ligase E3C)
- CABIN1 (calcineurin binding protein 1)
- FLNB (filamin B)
- COASY (Coenzyme A synthase)
- ABHD2 (abhydrolase domain containing 2, acylglycerol lipase)
- FBN1 (fibrillin 1)
- DSCC1 (DNA replication and sister chromatid cohesion 1)
- CASP3 (caspase 3)
- CALHM2 (calcium homeostasis modulator family member 2)
- LSR (lipolysis stimulated lipoprotein receptor)
- KCNK15 (potassium two pore domain channel subfamily K member 15)
- BCAR3 (BCAR3 adaptor protein, NSP family member)
- ATG2B (autophagy related 2B)
- EVA1B (eva-1 homolog B)
- DTNA (dystrobrevin alpha)
- BBS4 (Bardet-Biedl syndrome 4)
- APBA2 (amyloid beta precursor protein binding family A member 2)
- TMEM242 (transmembrane protein 242)
- DAXX (death domain associated protein)
- LPGAT1 (lysophosphatidylglycerol acyltransferase 1)
- AIF1 (allograft inflammatory factor 1)
- EML3 (EMAP like 3)
- EFNA4 (ephrin A4)
- FHL1 (four and a half LIM domains 1)
- CDC14B (cell division cycle 14B)
- CD84 (CD84 molecule)
- TPD52L2 (TPD52 like 2)
- FER1L4 (fer-1 like family member 4 (pseudogene))
- HMGCS1 (3-hydroxy-3-methylglutaryl-CoA synthase 1)
- RPL39L (ribosomal protein L39 like)
- ZNF862 (zinc finger protein 862)
- GINS1 (GINS complex subunit 1)
- KDSR (3-ketodihydrosphingosine reductase)
- FXYD6 (FXYD domain containing ion transport regulator 6)
- ATP6V0A4 (ATPase H+ transporting V0 subunit a4)
- GMIP (GEM interacting protein)
- HPGDS (hematopoietic prostaglandin D synthase)
- DPP6 (dipeptidyl peptidase like 6)
- GRAMD4 (GRAM domain containing 4)
- EPRS1 (glutamyl-prolyl-tRNA synthetase 1)
- DLEC1 (DLEC1 cilia and flagella associated protein)
- ARL6IP1 (ARL6 interacting reticulophagy regulator 1)
- BAD (BCL2 associated agonist of cell death)
- ETV4 (ETS variant transcription factor 4)
- CXCL12 (C-X-C motif chemokine ligand 12)
- ANXA5 (annexin A5)
- ZC2HC1C (zinc finger C2HC-type containing 1C)
- CCNP (cyclin P)
- GABRE (gamma-aminobutyric acid type A receptor subunit epsilon)
- H2AZ2 (H2A.Z variant histone 2)
- RGS10 (regulator of G protein signaling 10)
- COL6A1 (collagen type VI alpha 1 chain)
- GOLGA7 (golgin A7)
- CAPRIN1 (cell cycle associated protein 1)
- TP53BP2 (tumor protein p53 binding protein 2)
- DICER1 (dicer 1, ribonuclease III)
- DGKA (diacylglycerol kinase alpha)
- CDS1 (CDP-diacylglycerol synthase 1)
- STAT5B (signal transducer and activator of transcription 5B)
- ELF4 (E74 like ETS transcription factor 4)
- ADAM3A (ADAM metallopeptidase domain 3A (pseudogene))
- TIMM17B (translocase of inner mitochondrial membrane 17B)
- AURKA (aurora kinase A)
- CRB1 (crumbs cell polarity complex component 1)
- GP1BA (glycoprotein Ib platelet subunit alpha)
- BMP1 (bone morphogenetic protein 1)
- GABRQ (gamma-aminobutyric acid type A receptor subunit theta)
- ACTR5 (actin related protein 5)
- PRKACA (protein kinase cAMP-activated catalytic subunit alpha)
- CENPA (centromere protein A)
- GBP1 (guanylate binding protein 1)
- GPR161 (G protein-coupled receptor 161)
- POU2F2 (POU class 2 homeobox 2)
- FCMR (Fc mu receptor)
- OXCT1 (3-oxoacid CoA-transferase 1)
- CTTN (cortactin)
- ATG4B (autophagy related 4B cysteine peptidase)
- CDC14A (cell division cycle 14A)
- HSF1 (heat shock transcription factor 1)
- HLA-DRA (major histocompatibility complex, class II, DR alpha)
- ALDOA (aldolase, fructose-bisphosphate A)
- RXYLT1 (ribitol xylosyltransferase 1)
- CRISP3 (cysteine rich secretory protein 3)
- CADM3 (cell adhesion molecule 3)
- MRPL19 (mitochondrial ribosomal protein L19)
- ARNT (aryl hydrocarbon receptor nuclear translocator)
- DEGS1 (delta 4-desaturase, sphingolipid 1)
- CACNB1 (calcium voltage-gated channel auxiliary subunit beta 1)
- ATP6V1D (ATPase H+ transporting V1 subunit D)
- CALM3 (calmodulin 3)
- CDKL5 (cyclin dependent kinase like 5)
- ANXA2 (annexin A2)
- NUP133 (nucleoporin 133)
- PRKCD (protein kinase C delta)
- CD7 (CD7 molecule)
- LYRM1 (LYR motif containing 1)
- DDX19A (DEAD-box helicase 19A)
- COBLL1 (cordon-bleu WH2 repeat protein like 1)
- CR2 (complement C3d receptor 2)
- DPY19L2P2 (DPY19L2 pseudogene 2)
- ADAM12 (ADAM metallopeptidase domain 12)
- GTF2H4 (general transcription factor IIH subunit 4)
- IKBKB (inhibitor of nuclear factor kappa B kinase subunit beta)
- PSME2 (proteasome activator subunit 2)
- BNIP3L (BCL2 interacting protein 3 like)
- CLK4 (CDC like kinase 4)
- DNPH1 (2'-deoxynucleoside 5'-phosphate N-hydrolase 1)
